Gene set: CRCGN015_MCF10A.TP53.M_24H:H12
Species: Homo sapiens
Database: Harmonizome dataset Carcinogenome Chemical Perturbation Carcinogenicity Signatures
Description: maleic hydrazide 11.03 um perturbation at 24 h in MCF10A.TP53.M (Carcinogenome)
Set type: small molecule perturbation
Association: gene-small molecule perturbation associations by differential expression of gene following small molecule perturbation
Measurement: gene expression by L1000 assay

Increased expression (39):
UGDH SNX11 CERK ELAC2 BDH1 SRC BACE2 AHCYL1 PJA1 RBBP4 WDR7 EED H2AZ2 TMEM47 NOTCH1 RBM23 COL15A1 HARS1 YBX1 HNRNPL GSTM5 HDAC1 PCNA NECTIN4 MTUS1
XRCC6 PRSS3 CDK2AP1 PRSS2 LOC128031832 BLMH PRH1 NOSIP EBNA1BP2 FTO KIFAP3 NECAP1 FER ALDH9A1

Decreased expression (60):
- TXNDC9 (thioredoxin domain containing 9)
- TCTA (T cell leukemia translocation altered)
- CAB39 (calcium binding protein 39)
- UFM1 (ubiquitin fold modifier 1)
- YME1L1 (YME1 like 1 ATPase)
- MRPS16 (mitochondrial ribosomal protein S16)
- SORBS3 (sorbin and SH3 domain containing 3)
- ORMDL2 (ORMDL sphingolipid biosynthesis regulator 2)
- EIF5B (eukaryotic translation initiation factor 5B)
- UNC50 (unc-50 inner nuclear membrane RNA binding protein)
- SHROOM2 (shroom family member 2)
- CHST10 (carbohydrate sulfotransferase 10)
- TMEM127 (transmembrane protein 127)
- DNAJC9 (DnaJ heat shock protein family (Hsp40) member C9)
- STARD7 (StAR related lipid transfer domain containing 7)
- TZMP1 (transition zone microprotein 1)
- ACTR1B (actin related protein 1B)
- NOP10 (NOP10 ribonucleoprotein)
- PAOX (polyamine oxidase)
- TGFBRAP1 (transforming growth factor beta receptor associated protein 1)
- SGK1 (serum/glucocorticoid regulated kinase 1)
- ZNF514 (zinc finger protein 514)
- LIPT1 (lipoyltransferase 1)
- EMC10 (ER membrane protein complex subunit 10)
- RHBDF1 (rhomboid 5 homolog 1)
- FICD (FIC domain protein adenylyltransferase)
- PDCL3 (phosducin like 3)
- PSMD14 (proteasome 26S subunit, non-ATPase 14)
- PANK2 (pantothenate kinase 2)
- LMAN2L (lectin, mannose binding 2 like)
- DCAF4 (DDB1 and CUL4 associated factor 4)
- TAF9 (TATA-box binding protein associated factor 9)
- MLH1 (mutL homolog 1)
- MATN3 (matrilin 3)
- MYBPH (myosin binding protein H)
- GPC4 (glypican 4)
- BEAN1 (brain expressed associated with NEDD4 1)
- ACTR3 (actin related protein 3)
- EXTL1 (exostosin like glycosyltransferase 1)
- OSGIN2 (oxidative stress induced growth inhibitor family member 2)
- CCDC106 (coiled-coil domain containing 106)
- PCDHA10 (protocadherin alpha 10)
- TOLLIP (toll interacting protein)
- PRPF40A (pre-mRNA processing factor 40A)
- COX5B (cytochrome c oxidase subunit 5B)
- TRPM8 (transient receptor potential cation channel subfamily M member 8)
- OR51E2 (olfactory receptor family 51 subfamily E member 2)
- P4HA1 (prolyl 4-hydroxylase subunit alpha 1)
- OR12D3 (olfactory receptor family 12 subfamily D member 3)
- CNNM3 (cyclin and CBS domain divalent metal cation transport mediator 3)
- RLN2 (relaxin 2)
- MPPED1 (metallophosphoesterase domain containing 1)
- TMEM59L (transmembrane protein 59 like)
- CCN2 (cellular communication network factor 2)
- DRC11 (dynein regulatory complex subunit 11)
- POP7 (POP7 ribonuclease P/MRP subunit)
- CIAO1 (cytosolic iron-sulfur assembly component 1)
- AMH (anti-Mullerian hormone)
- GPR173 (G protein-coupled receptor 173)
- ASIC4 (acid sensing ion channel subunit family member 4)
